Organism: Homo sapiens
Source: Enrichr library MCF7 Perturbations from GEO
Set type: genes differentially expressed in MCF7 cells after a perturbation
Resource: http://www.ncbi.nlm.nih.gov/geo/

Up-regulated or higher (301):
AASDHPPT ACOXL ACSL6 ADAM19 ADAM8 ADAMTS14 ADRB2 AFAP1L2 AGR2 AIM2 AJAP1 ALOXE3 AMTN ANKRD22 ANXA3 AP1M2 APOBEC3D ARAP2 ARB2BP ARL14 AZFP B3GNT3 BDNF BEX2 BIK
BMAL2 BMP7 C1orf116 C1orf210 CCDC146 CCDC61 CCDC85A CCL28 CCL3 CCL4 CCL5 CCNA1 CCND2 CD14 CD177 CD24 CD300LB CD34 CDH1 CDH16 CELF4 CGN CH25H CHAC1 CHIC2
CHST6 CLDN4 CLDN5 CLDN7 CLGN CLTRN CMPK2 CNTN3 COL22A1 COXFA4L3 CRACD CRB3 CSF2 CSMD3 CSRP3 CXCL10 CXCL11 CYP26A1 DAPP1 DDX3X DDX60 DEFB103B DELEC1 DHDH DHRS2
DKFZP434J0226 DNM3 DPRX DUSP5 EPCAM ERO1B F2RL1 FAM169BP FAM74A1 FBXL9P FBXO48 FEZF1 FGFBP1 FLT4 FOSB FOXA1 FOXA2 FST FUT1 FUT3 FXYD3 FXYD4 FZD3 GAD2 GALNT3
GAST GBGT1 GBP5 GCA GOLGA6C GPAT3 GRAMD1C GRAMD2B GUCA2B HBEGF HCAR3 HDAC9 HEMGN HERC5 HRH2 HS3ST1 HSPA5 IFI27 IFI44 IFI6 IFIT1 IFIT2 IFIT3 IFNB1 IFNK
IGFL3 IL13RA2 IL1B IL20 IL24 IL36G IL40 IL6 IL7R INHBA INSC IRF5 ISG15 ISG20 KCNJ12 KCNJ16 KCNMB4 KIR2DS2 KIR3DL3 KLC3 KLK11 KPNA7 KRT15 KRT23 KRT34
KRT6B KRTAP3-3 LAMP3 LAT2 LCE3D LCN2 LETM2 LHX6 LINC00293 LINC00460 LINC03122 LIPG LOC100130419 LOC100130938 LOC100507431 LOC152225 LOC339874 LOC728392 LOC729680 LONRF3 LRAT LSR LTB LYLDT1 LYPD6B
MALL MAP1B MAPK13 MCHR2 MGLL MICAL2 MMP17 MMP3 MOP-1 MS4A15 MSMB MX1 MYO5B MYO5C NCF2 NEURL3 NIBAN1 NIPAL4 NLRC4 NOG NPHS2 NR2E3 NT5DC4 OAS2 OASL
OCLN OLR1 OR1F2P OR2T6 OR4F4 OVOL1 PALM2AKAP2 PATE1 PCDHA5 PCGF5 PDIA4 PDZD7 PELI2 PEX16 PI3 PIM1 PKIB PLAU PLAUR PLD5 PLEK2 PMAIP1 PODXL PPP4R4 PRR15
PRRT1 PRSS23 PTGER4 PTGIR PTGS2 PTHLH PTPRR RAB25 RASEF RASIP1 RGR RHEBL1 RIGI RIMS2 RIPPLY2 RLN2 RND1 RNF19B RNF43 ROBO4 RSAD2 RTL1 RTL9 SAGE1 SBK1
SCEL SCG5 SCGB2A2 SEMA3A SERPINB2 SERPINB3 SERPINB4 SH3TC2 SHC4 SKAP1 SLC2A14 SLC2A9 SLC31A2 SLC4A9 SLC6A9 SLC75A1 SLCO1B3 SOX9 SP6 SPANXA1 SPRR1B SPRR2A SPRR2D SPRR2E ST14
STAMBPL1 STX1A SUN3 SVIP TACSTD2 TAS2R16 TCP11 TEK TMC4 TMCC3 TMEM125 TMEM176A TMEM45B TNF TRIB3 TTLL4 UCA1 WNT7A XDH XIST XK ZAN ZBED2 ZBTB32 ZNF165
ZNF750

Down-regulated or lower (299):
ABCA6 ACACB ACO1 ACP3 ACSL4 ACSL5 ACSM5 ACTBL2 ADAMTS3 ADAMTSL3 ADGRV1 ANGPT1 ANKS1B ANPEP AOC3 APBB1IP APCDD1L APOC1 APOE ARG1 ARHGAP24 ARHGEF19 ARRB1 ASS1 ATP8B4
B3GNT1 BEX1 BIN1 C10orf90 C11orf86 C14orf132 C1R C3P1 C5 CA9 CABCOCO1 CAT CAVIN2 CCDC141 CCN2 CCN5 CD302 CD36 CD99L2 CDH11 CDON CFD CFI CFL2 CHI3L1
CHN1 CHST1 CLXN CMKLR2 CNR1 CNRIP1 COCH COL12A1 COL5A1 CPEB1 CPVL CRTAP CTHRC1 CUL4B CXCL1 CYP19A1 CYP4B1 CYP4X1 DACT2 DCN DKK1 DLG5 DLL1 DLX5 DLX6
DNAAF11 DNER DOCK11 DSCR8 DSEL EBF1 EDN2 EHHADH ENPP2 ETNK2 FAM20A FAM50B FAM9B FARP1 FBXO32 FER1L4 FLVCR2 FOXC2 FOXN3 FOXO1 FPR1 FSTL1 FZD10 GABRB3 GAS1
GGT5 GHR GLDC GPM6A GPNMB GPR50 GPS2 GREB1 GSTA4 GZMB H19 HNMT HOTAIR HPD IFT122 IGDCC4 IGFBP3 IGFBP4 IL18R1 IL1R1 IL1R2 INHBB INSYN2A IRAK3 IRS1
IRX3 JAM3 KBTBD11 KCNE3 KCNK2 LAPTM5 LARGE1 LIFR LINC00473 LINC03033 LNX1 LOC100129397 LOC100335030 LOC154761 LOC284950 LOC729652 LOX LRG1 LTBP1 LUM LYPD1 MAOA MAP3K12 MEX3B MGAT3
MGC34800 MMP2 MMP7 MRC2 MSRB3 MYOM2 NAP1L5 NEFM NFIL3 NMNAT2 NNMT NOTCH3 NPR3 NRG4 ODAD4 OGDHL ORM1 ORM2 OSTM1 P4HA3 PALM PAPPA PAPSS2 PBX1 PCBP3
PCDH20 PCDH9 PCDHB6 PCOLCE2 PCSK1 PDE4B PDE6A PDE7B PDE8B PDGFRA PDGFRB PDK4 PHOX2B PID1 PIERCE1 PIK3R1 PLBD1 PLCL1 PLEKHH2 PLIN2 PLIN4 PLPP3 PLXDC2 PLXND1 PMP22
PODNL1 POM121L9P PPARGC1A PPFIA4 PPP1R14D PRICKLE1 PRKAR2B PRR16 PRR5L PRRX2 PTGFR PTPN22 PTPRZ1 PXDN RAB30 RAB6B RAB8B RASD1 RBM24 RBMS3 RBPMS2 RETREG1 RGL1 RHOU RIPOR2
RNF144A ROR2 RORC ROS1 RTN1 S1PR3 SEC62 SELENBP1 SELENOP SEPTIN4 SERPINA3 SERPINA5 SESN1 SLC16A14 SLC17A6 SLC1A1 SLC24A3 SLC28A2 SLC7A2 SLCO2A1 SNAP25 SNCAIP SNORA12 SOD3 SORBS2
SORT1 SPATA6 SPOCD1 SPTLC3 SRGN SSR4P1 ST3GAL5 ST3GAL6 STAC2 STON1 STON1-GTF2A1L SULF1 SULF2 SULT1B1 SULT1E1 SUSD2 SYN2 SYT11 TBL1X TBX3 TCAM1P TF TG TGFB2 TGFBR3
THAP2 TIPE3 TLE2 TMC1 TMEM100 TMEM121 TMEM233 TMEM67 TMT1A TNS1 TNS2 TNS3 TPM1 TTC24 TUB TUBB2B VASN WFIKKN1 WNT5A YPEL2 ZBED3 ZCCHC24 ZNF385B ZP1

Set: Leptin GSE58059 mcf7:189
Study: GSE58059
